Organism: Homo sapiens
Source: Enrichr library Sciplex Drug Perturbation Signatures 2025
Set type: genes differentially expressed after treatment with a drug or compound
Resource: https://jaspar.elixir.no/

Up-regulated or higher (500):
ABCB9, ABCC4, ABHD18, ABL1, ABL2, ACADVL, ACAP2, ACSL3, ACTG1, ACVR1, ADAMTS3, ADGRE2, ADIPOR2, AFF1, AFG3L2, AFTPH, AGPAT4, AIFM1, AK2, AK3, ALDH1A2, ALKBH5, AMFR, ANAPC1, ANAPC10,
ANGPT1, ANKFY1, ARFGEF2, ARHGAP17, ARHGAP18, ARHGEF12, ARID2, ARID4B, ARIH1, ARL8B, ARMC8, ASAP1, ASCC2, ASXL1, ATAD2, ATF7IP, ATF7IP2, ATIC, ATP11C, ATP2A3, ATP6V0E1, ATXN7, ATXN7L1, BABAM2, BACH2,
BANP, BAZ2A, BAZ2B, BCAS3, BCL2L13, BCOR, BCR, BIRC6, BLVRB, BRIP1, BTAF1, CA8, CAMTA1, CAPZA1, CAPZA2, CARS1, CBFB, CCDC32, CCND3, CCT4, CDC45, CDH12, CDK13, CEP170, CFAP251,
CHAF1A, CHD9, CHERP, CHPT1, CHRNA5, CHST11, CIP2A, CLASP2, CMIP, CMSS1, CNOT7, CNST, CNTRL, COA1, COPA, COX5B, CPEB4, CPED1, CPOX, CPQ, CR1L, CREB3L2, CRK, CRLF3, CRY1,
CSNK1A1, CSPP1, CST3, CTPS1, CTR9, CYTH1, DAPP1, DDB1, DEAF1, DENND4A, DENR, DHX9, DLG5, DMWD, DMXL1, DNAJC1, DNAJC2, DNAJC6, DNM2, DNPEP, DTL, DYNC1LI1, E2F3, EEIG2, EFCAB10,
EGLN1, EIF3J, EIF4E, EIF5B, ELOVL6, EML2, ENOSF1, EPB41, ERLEC1, ERO1B, EXO1, EXOC6, EZR, FAF1, FAM117A, FAM133B, FAM168A, FAM184A, FAM193B, FAM20B, FAM222B, FANCI, FBXO11, FBXO17, FBXO34,
FBXW7, FDFT1, FGF13, FLT1, FOXO3, FRRS1, GABBR1, GALNT10, GDNF, GFOD1, GGNBP2, GMPR, GNB1, GORASP2, GP6, GPATCH8, GPBP1, GSE1, GTF2F2, HADHA, HBG1, HBS1L, HIP1, HIVEP1, HMBOX1,
HMGCS1, HNRNPA1, HNRNPD, HS2ST1, HSPA8, ICA1, IDI1, IKZF1, IL6ST, ILRUN, IMMP1L, INTS6, ITGA2B, ITPR1, KANSL1, KCNK1, KDM1A, KDM2A, KDM5A, KDM6A, KHDRBS1, KIF2A, KIF2C, KIF5B, KLHL18,
KMT2E, KPNA2, KRT18, KRT8, LAPTM5, LATS1, LCOR, LIMK1, LIMS1, LMBR1, LMO2, LNPK, LOC112694756, LRRC69, LRRC8B, LTBP1, LYRM4, MACO1, MAN1A1, MAP3K1, MAP3K5, MAPKAPK2, MAPKAPK5, MARCKSL1, MBNL2,
MBTD1, MCAM, MCM10, MDK, MECR, MEF2C, MEIOB, MGST2, MICAL2, MICAL3, MICU1, MIGA1, MKRN1, MLXIP, MMADHC, MMS22L, MOB1B, MRPS25, MTDH, MTHFR, MTMR14, MXI1, MYH10, MYLIP, NAP1L4,
NAV1, NCALD, NCOA6, NDE1, NDUFB6, NFATC2IP, NKTR, NLK, NOL10, NOL4L, NOSTRIN, NPC1, NR6A1, NSD2, NSMCE2, NUDCD3, NUMB, NUP133, NUP155, NUP160, NUP54, NUP88, OGFOD1, OGT, OPA3,
ORC3, OSBPL3, OSBPL8, OSBPL9, OXCT1, OXNAD1, OXSR1, PAIP2, PAN3, PARD3B, PAXIP1, PCSK7, PDCD6IP, PDE11A, PEAK1, PHF12, PHTF2, PIAS1, PIK3CB, PIP4K2A, PLEKHA5, POLR2A, POU2F1, PPA1, PPFIA1,
PPM1B, PPM1H, PPP1R12A, PPP2CB, PPP2R2A, PPP6R3, PRMT2, PRNP, PROS1, PSMA5, PSMD14, PTGES3, PTK2, PTRH2, PTS, PUS7, QKI, QTMAN, R3HDM2, RAB2A, RAB3GAP1, RAB3GAP2, RAB5A, RAB8B, RAD51C,
RAPGEF5, RB1CC1, RBM23, RBM39, RDH10, RDH13, RELN, REV1, RFX2, RGS12, RHCE, RICTOR, RINT1, RIOK3, RIPOR3, RLF, RMI2, RNF10, RNF111, RNF168, RPL23A, RPS11, RPS12, RPS3, RPS6KC1,
RSRC2, RUNX1, SACK1D, SAFB, SAMD1, SAMD4A, SATB2, SDHB, SDHC, SEC31A, SENP6, SEPTIN6, SERPINA2, SESN1, SF3A3, SFMBT2, SGMS1, SIK2, SIK3, SKA2, SLC20A2, SLC25A12, SLC25A33, SLC25A37, SLC29A2,
SLC44A5, SLC9A8, SMAD6, SMCHD1, SMG1, SMG7, SMYD3, SNAP23, SNRNP200, SNRNP70, SNX29, SNX9, SOD2, SORBS1, SOS1, SPIRE1, SPRED2, SPTBN1, SREBF2, SRFBP1, SRSF4, SSH1, SSH2, ST3GAL2, ST3GAL3,
ST8SIA6, STAT5B, STON2, STXBP5, STYXL1, SUPT16H, SUPV3L1, SWI5, TAC4, TACC1, TANGO2, TANK, TAOK3, TARBP1, TAX1BP1, TCERG1, TCF12, TCF7L2, TFB1M, TFCP2, TFDP2, TFPI, TFR2, TFRC, THADA,
THOC2, TIMP1, TLN1, TMEM164, TMOD1, TNFAIP8, TNFRSF1B, TNPO3, TNRC6B, TOM1L2, TOP1, TOP2B, TOR1AIP2, TOR1B, TOR3A, TPM4, TRA2A, TRA2B, TRAF3, TRAPPC12, TRMT61B, TSEN2, TTC17, TUBGCP4, TXLNG,
TYW1B, UAP1, UBE2D2, UBE2D3, UBE2H, UBE2K, UBE2L3, UBE2Q2, UBE2V2, UBE3C, UCHL5, UFD1, UIMC1, UNC13D, UQCC1, UQCRH, USP49, UTP4, VASP, VCP, VKORC1L1, VPS26C, WDPCP, XKR3, XPO1,
XRCC2, XRN1, XXYLT1, YAF2, YES1, YWHAE, ZBTB20, ZCCHC7, ZEB2, ZFAND3, ZFPM1, ZNF143, ZNF169, ZNF367, ZNF407, ZNF41, ZNF440, ZNF609, ZNF786, ZNF791, ZNF846, ZNHIT6, ZRANB2, ZUP1, ZXDC

Down-regulated or lower (499):
AARS1, ABCA7, ABCC1, ACACA, ACSS2, ACTN4, ADD3, ADGRB3, ADNP2, AFG2A, AGAP1, AGO2, AHCTF1, AIG1, AK1, AKAP8, AKAP9, AKR1A1, ANAPC5, ANK1, ANKRD11, ANKRD17, ANLN, ANO10, ANP32B,
ANXA4, AP2S1, AP3M1, APRT, APTX, ARFGEF1, ARHGAP11A, ARHGAP24, ARID1A, ARL15, ARL5A, ASCC3, ASH2L, ASPM, ATAD5, ATF6, ATL3, ATP2B1, ATP5F1C, ATP6V0A1, ATRX, ATXN2, AVL9, AXIN1, B2M,
BAZ1B, BCAT1, BDP1, BMP2K, BRAF, BRCA2, BRD4, BRF1, BRWD1, BSG, CALR, CALU, CAPN15, CAVIN1, CBFA2T3, CCDC57, CCDC88A, CCDC91, CD151, CD2AP, CDC123, CDC42BPA, CDC42BPB, CDC42SE2, CDK6,
CELF2, CENPF, CEP350, CEP83, CEP85L, CERS6, CFH, CHCHD3, CHD4, CHORDC1, CKAP5, CNOT1, CNTN5, CNTNAP2, COG5, COMMD10, COPB1, CPSF6, CREBBP, CTBP2, CUL3, CUX1, DAZAP1, DDX1, DDX46,
DDX56, DEK, DENND1A, DENND5A, DFFA, DGCR2, DGCR8, DHRS7B, DIAPH3, DIDO1, DLG1, DMAC2L, DNA2, DNAJC5, DNAJC9, DNMT1, DNMT3B, DRC8, DSG2, DYNC1H1, EEA1, EEF2, EFTUD2, EHMT1, EIF2AK2,
EIF2B3, EIF2S3, EIF3A, EIF4G1, ELP4, EML4, ENPP3, EPRS1, ESRRA, ESRRB, ETF1, ETFA, EVL, EXOC3, EXOC4, FARS2, FASN, FASTKD1, FBXL20, FBXO46, FDPS, FER, FHIT, FNBP1, FNBP4,
FNIP2, FRYL, FTH1, FTO, FUBP3, G3BP1, GAB2, GABRG3, GALNT15, GANAB, GARRE1, GCLM, GFPT1, GLYR1, GOLGA2, GOLGA4, GPAT3, GPATCH4, GPC5, GPHN, GYPE, H2AC6, H3-3B, HDAC4, HDGF,
HECTD1, HERC2, HERC4, HIC2, HIPK2, HMGN1, HNRNPA3, HNRNPC, HNRNPF, HNRNPU, HP1BP3, HSP90AB1, HSP90B1, HSPA5, HSPG2, HUWE1, HYCC2, ICAM1, IDE, IGF2BP1, IGF2BP2, IKZF4, ILF3, IMMP2L, IQGAP1,
ITFG1, ITGA5, JARID2, JMJD1C, KDM4B, KIAA1958, KIDINS220, KIF14, KIF20B, KLHDC4, KLHL22, KLHL24, KMT2C, LAMP2, LARP1B, LARP4B, LARS1, LARS2, LCORL, LDLR, LRBA, LRIF1, LRRC41, LSM14A, LTBP4,
MACROD1, MADD, MAML2, MAML3, MAN1A2, MAP2K1, MAP4, MAPK1, MAPKAP1, MARF1, MBD4, MCM4, MCM8, MCPH1, MDM2, MED13L, MED27, MEIS2, METAP1, MGA, MIS18BP1, MLLT10, MORF4L2, MPZL1, MSI2,
MSN, MTCL1, MTCL2, MTF2, MTHFD1L, MUSK, MYADM, MYB, MYDGF, MZT2A, NALF1, NCOA2, NCOA3, NEMP1, NF1, NIBAN1, NIN, NIPBL, NPEPPS, NR2C1, NRIP1, NSD3, NT5C2, NT5DC3, NUCKS1,
NUDCD1, NUP210, NUP98, ORC5, P4HA1, PARD3, PBK, PCDHB16, PCED1B, PCGF3, PCM1, PDE4DIP, PDIA6, PDLIM5, PFKFB4, PHIP, PI4KA, PICALM, PIEZO1, PIP5K1C, PKM, PKN2, PKP4, PLEKHA4, PLOD1,
PMEPA1, POLA1, POLE2, POM121C, POTEF, PPA2, PPIB, PPM1E, PPM1F, PPME1, PPP1R9B, PPP2R5A, PPP2R5C, PPP3CA, PPP6C, PRKAR2A, PRKCA, PRKCB, PRKDC, PRPF40A, PRRC2A, PRRC2B, PRRC2C, PTEN, PTPRR,
RAB1A, RAB27A, RABGAP1, RAD23A, RAD23B, RAP1GDS1, RB1, RBM15, RBMX, RCC1L, RCOR1, REPS1, REV3L, RHAG, RHOBTB3, RNF213, RNF24, RNGTT, RNPS1, ROCK2, RORA, RPL15, RPL23, RPL3, RPL7,
RPL8, RPLP0, RPLP1, RPLP2, RPN2, RPRD1A, RPRD2, RPS16, RPS23, RPS29, RPS6, RPS8, RRBP1, RRM1, RRP1B, RSRC1, RSRP1, RTL10, RTN3, RTN4, RUBCN, RUFY2, RYR1, SAE1, SAMSN1,
SAPCD2, SBF2, SCAI, SCAND3, SCAP, SCD, SCN9A, SDCCAG8, SDF4, SEC13, SEC63, SEL1L3, SEMA3A, SEMA4B, SENP5, SERBP1, SERF2, SFSWAP, SLC25A13, SLC25A16, SLC25A3, SLC2A3, SLC31A1, SLC38A1, SLC38A6,
SLC4A2, SLC5A3, SLC6A4, SLC6A6, SLC6A8, SLC71A2, SLC7A11, SMARCA4, SMIM44, SND1, SNX25, SP3, SPG11, SPIDR, SPPL3, SRRM2, SSBP1, SSBP2, SSR1, STK24, STRN3, STX8, SUPT6H, SUSD1, TASOR2,
TBC1D5, TBC1D8, TBL1XR1, TCF25, TENM1, TET1, TGFB1, THRAP3, TIAM2, TM9SF4, TMEM108, TMEM116, TMEM161A, TMEM168, TNKS, TNRC18, TOMM20, TOP3A, TPCN1, TPR, TRAK1, TRAP1, TRAPPC9, TRPC4AP, TTC3,
TUBB4B, TUG1, TUT4, UBA6, UBAC1, UBAC2, UBR1, UBR3, UPF3A, UQCRC2, USO1, USP32, USP33, USP48, UTRN, VAPA, VCL, VIM, VMP1, VPS13A, VPS13C, VPS13D, VRK2, VTI1A, VWA8,
WDR70, WRN, WSB1, WWC2, WWOX, XPR1, XRCC4, XRCC5, XRRA1, YLPM1, ZBTB7A, ZC3H4, ZC3HAV1, ZCCHC8, ZFPM2, ZFX, ZFYVE28, ZNF280D, ZNF611, ZNF721, ZNF800, ZNF804B, ZNF83, ZYG11A

Gene set: K562 DECITABINE 1ΜM 24H
